# GSE210580_0_v_2_rag2_mouse

Organism: Mus musculus (genes given as human orthologs)
Source: Harmonizome dataset RummaGEO Gene Perturbation Signatures
Set type: gene perturbation
Association: gene-gene perturbation associations by differential expression of genes across RNA-seq samples from NCBI GEO
Measurement: gene expression by RNA-seq

opc control pair cerebral cortex rag2 sex male vs astrocyte ko pair cerebral cortex rag2 / sex male (RummaGEO, )

Increased expression (791):
SFRP1, S100B, USP6NL, SLC41A1, FMO1, NRCAM, PTK2, HACD2, MERTK, FTH1, CR2, FZD2, PHKA1, ABCB9, KIRREL3, NADK, PLAGL1, ENTREP1, RRM2B, ARHGAP5, KIF5B, KCNJ10, MYORG, MCCC2, VCL,
SFT2D2, TBCEL, SLC7A11, ARAP2, GCLM, AXL, AGT, CS, GRHL1, TECR, EMP2, AFF1, MTNR1B, ACSS2, OSMR, PMM1, FDFT1, EPHX2, POLR2M, GRIN2C, FGFR3, SLC30A10, BAALC, ZBTB20, TP53INP2,
GPAM, TRIM9, NTSR2, ADK, PPP1R3D, THBS4, LENG8, TMOD2, EFEMP1, PARD3B, SH3PXD2B, NWD1, PRDX5, TTYH1, LRP4, SIRPA, GRK3, MID2, ENTPD2, GPD2, MGLL, CLUH, ACOX1, CD38, PSD2,
LIN52, CD63, HIF3A, PAQR6, TMC7, MYH7B, MFAP3L, SLC7A10, PAX6, PITPNC1, ADHFE1, HS3ST6, ARHGAP18, TENM3, BLTP2, SOX9, CTSO, GREB1, SEC14L5, NACC2, KIAA2012, SECISBP2L, GNAO1, CIDEB, TP53BP2,
MSMO1, FAH, ZNF106, INTU, SLC6A11, IVL, NFIX, SLC25A18, NDRG2, SLC6A1, CD81, DIO2, PDK4, B3GALT5, CTH, PDP2, PARP3, RNF215, RAB37, ANXA5, PPEF2, SPAG9, C1orf198, PLA2G7, MPC1,
PHKG1, SRGAP3, ELOVL5, DTNA, MVK, MIP, PNP, HSD17B4, H1-6, ANKRD29, MSI2, DDHD1, MYRIP, DCLK1, ALDH9A1, MAGI3, ARRB1, NPHS1, CCDC190, TPCN1, H1-2, FLNB, KALRN, BCAR1, KIF1C,
CSDC2, TMEM229A, GMNN, MYO6, CMTM5, NEBL, AIFM3, ASPH, SYNE1, AKT2, GLRX2, TAF13, ITIH3, SLC48A1, SYPL2, PHLPP1, PAQR8, MAPK3, KIF1B, SMIM38, GASK1A, ADD3, TTC23, ANKRD66, SELENOP,
DHRS1, PFKM, SLC1A2, SERHL2, SLC39A12, ANKRD40, TPP1, PAMR1, LGALS3BP, ALDH6A1, TM7SF2, CHST2, UGP2, SNAPIN, RASA2, DHRS3, RAPGEF3, KIF21A, RBP1, GJB6, ARHGAP26, CXCL14, MOBP, EZR, KCNK1,
OLFML1, APLN, TRIL, PLPP3, TMEM44, IGSF3, AQP9, ABR, PDGFRB, BMPR1B, GLDC, PPIC, GCK, CHCHD10, BTG2, SLC1A4, STMN1, SLC13A3, SLC4A4, BTBD1, GDF10, ABHD3, PBXIP1, RAB11FIP4, TULP4,
GPX4, RHOU, DOCK7, APC, NUDT3, FBXO2, TSPAN9, PEDS1, HTRA1, LAMA3, CORO2B, SMPDL3A, CLASP2, ZNF217, EVA1A, RHBDD1, CLIC4, SREBF2, EFCAB14, MPV17L2, PTCH1, PRDM16, TEAD1, GNA13, BCL2,
GALNT5, TRIM44, ST6GALNAC5, RIDA, HHATL, JUP, FGFR1, HIPK2, TPI1, ACSBG1, ATP5F1D, ACOT13, AK4, IQSEC1, MR1, MCC, GPC6, PIP4K2A, ACADL, SLC25A3, CEBPD, MRAS, OTX1, TPRKB, CCDC50,
TLCD1, CTBS, GABRA4, NTRK2, MDFIC, BAZ2B, AQP4, SLC7A2, PHKB, ZNRF3, SDC4, DIP2B, TMEM82, FADS1, FKBP10, PRELP, CCNG1, IL18, GPM6A, APPL2, OPN4, ATP5F1C, ENDOD1, ST18, NRBP2,
LGR4, SGIP1, DCTN4, LPAR1, SMPD1, ERBIN, APOE, HOPX, DZIP1L, PYGB, CPE, AADAT, PGM1, TOM1L1, HADHB, TSPAN14, DAB1, ZNF385A, FXYD1, SLC25A42, PPP1R3C, GPT, SORCS2, BBOX1, GCSH,
UBR4, EPHB1, ABLIM1, KCNN2, PRODH, GHITM, CASTOR1, SLC38A6, CA5B, TOM1L2, GATAD1, ITGA6, TEX54, ANGPTL4, LONRF3, NAA80, HIBADH, GULP1, AGA, TTYH3, SOD3, PTS, LAMP2, TNFRSF19, ABCD2,
ID2, MMUT, PREX2, GAL3ST4, CKAP5, FGF1, ST3GAL4, SEMA4A, SPRED1, PTAR1, CPT2, B3GALT1, H3C13, GAPDH, DAZAP2, ASH1L, ACADVL, AMIGO1, KRCC1, SLCO1C1, ABHD6, OLFML2A, PLEKHB1, INSIG1, FBRSL1,
BTBD17, TST, IGFBP5, FNBP1, GHRL, QKI, CCDC141, DNAI1, SACK1B, GRINA, FAM151A, FRMPD1, TCN2, SLC38A3, ACAA2, LIMCH1, GADD45G, TMEM47, PIGQ, GFAP, STT3B, FOXO1, HGF, FAM184A, CHCHD3,
CCDC80, SPIRE1, ATP13A4, ALS2CL, NGEF, FAM163A, IGSF11, DMTF1, S1PR1, DOP1B, USP54, SYTL3, CNTFR, GRM3, NEK7, PAQR7, CNN3, RGS16, DISP3, OGDHL, TFCP2L1, DKK3, GPRC5B, WNK2, PCDH1,
MEIS2, HMGCS1, GABRB1, SLC20A1, SCARA3, ZDHHC18, PROCA1, FJX1, MEGF10, ATF7, SHISA4, CEP85L, WWTR1, ACACA, IGFBP2, ARID5A, TSC22D4, ADAMTS9, THRSP, RIPK4, FRMD4A, ABHD4, ARHGEF12, MAT2A, MAP4,
SLC14A1, PYGM, MMD2, BMPR1A, NKAIN4, FABP5, LYPD6, ACSL6, PIK3R1, LCAT, FADS2, DPY19L3, SUCLG1, ACSL3, HYAL1, AGL, ALDOC, CAMK2G, HSPA2, HACD3, LIF, ITGB5, ANKH, LFNG, DBX2,
COX4I1, YAP1, SCARB2, PKP4, CTNNA1, OAT, LDHB, ADAM23, MAOB, CAVIN3, RTP1, MACF1, IDI1, ASS1, ECI2, UQCRC1, SLC15A2, SLC26A1, AK3, RCN2, ECH1, MICAL2, GPR37L1, SUOX, TTYH2,
GPM6B, MGAT5, CYB5B, MDH1, FMNL2, DBNDD2, CLU, ARFGEF2, ACO2, LHX2, ELOVL2, ITGA7, SEMA4B, HSD11B1, TPMT, MFN1, C4orf33, ATP5PB, TCF7L2, RORB, HEPACAM, SORBS1, STK38L, AHCYL1, REEP5,
PRR18, ID3, HHIPL1, PNPLA7, WASHC2C, IL33, DHCR24, MST1R, GRAMD2B, PARVA, ERBB2, NFIA, EPS15, KCNN3, SCG3, FERMT2, GABBR1, GLIS3, P4HA3, DCXR, GLUL, CADM1, RGMA, SORBS3, SIK3,
NT5C2, TJP1, STON2, PPARGC1A, PYURF, ADCY2, WNK1, RETSAT, BHLHE41, ELAPOR2, GDPD2, NDUFB10, NAAA, PCTP, PALM2AKAP2, FAM13C, GCDH, FCGRT, AMT, CSRP1, ALDH7A1, GLUD1, FREM2, FARS2, ACOT11,
HSPA4L, NEK1, EMX2, GLMN, HMGCR, RGS20, FGD4, LYRM4, SLC1A3, GRAMD1B, NPHP3, HAPLN1, ABAT, SLC27A1, FXYD3, LIX1, EFR3B, PDK2, TMEM129, CBS, PIP4P1, KLHDC7A, SYTL2, CLDN10, PLCD4,
TGM1, DLG5, EGFL6, TANK, NOTCH2, TRPS1, SLC2A1, PLBD2, MAP2K7, SDHA, CDC42BPA, PSPH, LARS2, NSDHL, PAPSS2, NEDD4L, PEA15, AHCYL2, EFNA4, HES1, SPARCL1, MRPL18, FOLH1, HSDL2, CHI3L1,
TXNIP, IDH3G, ARHGEF26, MAST4, SEMA6D, SLC25A5, TMBIM1, CYP4V2, EOGT, FAM20A, RAB9A, TLR3, PRNP, PLXNB1, LAMA2, NADK2, EMC8, DNAAF9, SORL1, LXN, RFX4, C1QTNF5, FAM171B, ALDH2, COX10,
MROH6, PPP1R3G, CLMN, VCAM1, WASF3, SFXN5, PFKP, ID4, BMP2K, LRRC9, MFHAS1, PLAAT3, ZIC5, CEP15, SOD1, LGI4, GCNT4, DDIT4L, SLC3A2, CHST1, ZNF541, ELMO2, DDAH1, RNF182, LSAMP,
RABEP1, EFHD1, ALDH5A1, APLP1, OPLAH, SNTA1, PPP1R1B, SFXN1, CPT1A, POLE4, CROT, SOAT1, PON2, LUZP2, AMPD2, WFS1, FAM120A, SARDH, KAT2B, MFGE8, PDE9A, NDUFB9, RFTN2, PTPN13, FAM53B,
ATL2, KCNA2, HNRNPL, HEBP1, NHERF1, LGI1, MAGI2, DUSP1, SOX1, EMC3, CIBAR2, HADH, PPM1B, EGFR, SUGCT, WLS, CCND2, WDR93, FGD6, LGR6, PLEKHA1, PSAT1, DEPTOR, PHGDH, GBE1,
CDH19, RNF13, CCDC136, CHRDL1, MCUR1, TSPAN7, CAPN2, PRELID3B, MBP, ANK2, RB1, GJA1, GAREM1, PANK1, RAVER2, MAG, ASRGL1, GPR146, NMUR2, CA2, BHLHE40, FAM107A, PADI2, KIF13B, KIAA1614,
UBA2, AMOT, GABRG1, CRAT, PRDX1, ACSS1, GLI3, ITSN1, FGFR2, GAREM2, DYNLT3, ALDH1L1, CTSW, FEZF2, STARD8, ATP1B2, PLEKHG1, GTF2A1, MGST1, PRXL2A, LAP3, PHYHIPL, MLC1, LRRC58, NR1D1,
ZHX1, WWC1, CKB, CEP128, SARAF, MINDY2, AGPAT3, OAF, SVIP, SORT1, PDE8B, DAAM2, IGDCC4, TRAK2, CCN1, NDUFS5

Decreased expression (561):
RHOC, CAMK2B, PMEPA1, BAIAP3, NAP1L5, ITGA9, CADM3, SH3GL2, PNLIP, KCND2, LINGO3, KLHL13, MAGEE1, PID1, HNRNPA1, SLC35A1, LOX, CDH24, SMOC1, CASK, CAMTA1, VLDLR, TPM1, MAGED1, FXYD6,
B3GALNT1, PCSK5, PCMTD2, ARHGAP33, LRFN2, CALCRL, CAV1, PGCKA1, NRP2, PCBP3, SMYD2, MFAP2, RET, GNG3, OLFM1, LRRTM3, MARCKS, TSPAN6, B3GAT1, VAT1L, GRIK1, NTN1, NRXN3, TRPV2, KCNH8,
LNX1, UST, CLSTN1, PKMYT1, TCEAL5, CDO1, SULF2, LHFPL3, KCNIP1, FNDC1, SNX22, FBXL2, SOX10, QPCT, GNAL, RAP2A, RLBP1, REEP1, CRACD, TMX4, ARHGAP20, PPP1R14C, SH3BP4, CSMD1, CELF3,
MAF, NTRK3, SPP1, TDRP, SORCS1, ITIH2, CD200, PCDH15, CASKIN2, FCHSD2, TSPAN13, MEGF11, SH3RF3, CACNG7, NETO1, MMP2, ATCAY, LRRN2, HFM1, SYN2, NOVA1, CHGA, NXPH1, ZNF750, PDE4D,
PLEKHA6, GRIA3, CNTLN, CYGB, AMPD3, C1QL1, SNAP91, IFITM10, PNMA8A, GALNT10, GSG1L, KIT, DISP2, CSPG4, AFF2, SYNGR3, DRAM1, TNKS, NLGN1, GDAP1, SEMA5B, SOWAHA, ACAN, JPH3, IFTAP,
SCN1A, SLC8A2, RNF152, ANO2, SEMA3E, IGFBP4, KCNQ2, ZC3H12C, COBLL1, PGBD5, PA2G4, LUM, TFG, SLC1A1, CSMD3, SDC3, ARL2BP, GPT2, PTPRS, C11orf96, SUV39H1, FIP1L1, CREB3L3, CCDC149, AKAP13,
NALF1, PRUNE2, GABRB2, RHOBTB1, AGFG1, CCDC117, VCAN, GRIK3, ZNF488, TMEM108, PRKAB2, DPYSL3, TMEM59L, NMNAT2, C1orf21, MIDN, TMEM200A, CP, RALYL, ZBTB7A, SLC4A10, PRR3, PPP4R4, ACKR3, IGSF21,
TCF19, LRRC4, PAK6, SLC22A3, ZC3HAV1, MAN2A1, CHST11, SPPL2B, SLC7A1, RASGRF1, TMEM100, GM2A, PTER, MACO1, LRRN1, DUSP14, SULF1, ADAM22, WDR26, SCN3A, FRY, TRNP1, NSG2, GRK5, CD70,
PTPN14, BMP2, IQGAP2, TRIM46, SOX6, STK32A, CDC42SE2, VPS37D, GPC1, KCNB1, NAV1, FRZB, SLITRK4, CADPS, CD9, HOOK1, ZSWIM5, RGS7BP, GNG2, COBL, FAM174B, RAB8B, CACNA1A, GRM5, ASIC1,
USP24, SHISA6, RCN1, SPIRE2, MINAR2, SHC4, PIANP, PPP2R2A, FBLL1, SLC35F1, PPM1L, PODXL2, COL3A1, LRRTM1, GRID2IP, LRRTM4, CERS6, KCND3, LPAR3, ABCG1, NAV3, MYO16, ST8SIA1, GUCY2F, ATP13A3,
PCDH20, EMID1, MANEAL, SUSD4, ASCL1, TMEM179, HRK, ADARB2, OPCML, B4GALT2, CDH6, MAST1, SCN2A, PLA1A, CHRNA4, GPRASP1, PANX1, ELFN1, EVI5L, SPATS2L, CACNA1E, LMO3, RNF144B, AMZ1, PHLDB2,
TRO, MEOX1, CALY, TMEM255A, SPTBN4, PTPRU, PDXP, NRXN2, USP13, ZNF462, DSCAML1, ZNF827, GAD1, NSG1, ATP1A1, NLGN3, SHH, KLHDC10, DRD5, CCND1, MACROH2A2, MPZL1, ATP1A3, QTRT2, TMEM200B,
ARSB, GRID1, ALDH1L2, GFOD1, BRINP3, TMEM163, BASP1, PRR36, LMTK2, PDZD2, SGSM1, EPB41, MB21D2, PACS1, CACNA2D1, DNM1, CACNG4, B3GNT7, GABRB3, LRRC4C, TTC3, CACNA1C, MYT1L, FSTL5, RTN1,
PCSK1N, DPP6, TLR5, IGSF10, PCP4, XYLT1, TNPO1, KLK13, SLC22A6, ZDHHC2, PTPRE, LAD1, UNC79, MAFK, TUBA1A, MAP3K1, SPRN, MFSD1, ELFN2, ARK2C, AKAP12, BCS1L, COMP, ADAM12, PDE3A,
ABTB2, KIF26B, PCSK2, SAMD12, BCAT1, CDHR1, DSCAM, CDK6, PTPN5, SLC16A12, C1QTNF4, CDH13, EPB41L4A, LPCAT2, ARVCF, CHADL, BMERB1, GFRA2, ZDHHC15, MYO5A, AGAP2, TAFA4, MTSS1, TRIM67, LTBP4,
MMP15, FBXO7, BRINP1, SOX3, ARHGAP31, LRRTM2, FGF12, DCAKD, SYT6, ZSCAN18, FOXM1, HTR2B, CHGB, PCDHGC3, MARCKSL1, SEZ6L, PCDHA2, TMEM158, DDX6, SVIL, PTPRO, TENM1, GABRA3, GALNT3, ARFGEF3,
SPATA13, ENC1, BEX2, SLITRK1, PARP1, RPL13, CREG2, PRIM2, ZNF704, MED9, EEF1A2, LBH, NDFIP1, SLC2A3, TOP2A, ARMH4, VXN, STEAP2, MYO1B, SLC22A17, TACC2, SAMD14, DPYD, RCC2, PRKG2,
NALCN, NEU4, CLSTN3, TUB, NETO2, PTBP3, SCN3B, ERBB4, PDE2A, TSPOAP1, GPR17, SLC16A14, B3GAT2, PNMA8B, TMPO, TGFB1I1, FAM3C, TRIO, TMEM132D, PTPRN2, KCNMB4, CPXM1, TAC1, CCT5, STARD9,
TAFA1, ITGA8, GPNMB, PLPPR1, CDH18, KCNB2, TLN2, BEX4, VWA2, ZDHHC8, MATN4, TMEM9, KCNIP3, SMIM32, PRKCB, IGSF9B, PLXNA3, CELA1, CYRIA, TMPRSS3, SH3D19, AK5, CALD1, P2RX7, F2R,
NKAIN3, CHL1, CNTN1, RAPH1, SH3PXD2A, CXADR, FAM180A, LINGO1, SUSD5, NUP210, ARL4A, MORF4L2, PCDHA1, DCAF7, UGDH, SHC2, XKR4, CLGN, AFAP1L2, CSMD2, SORBS2, DAB2, LBR, RAP1GAP, PDGFRA,
CLXN, HAP1, DMRTA1, SYT16, INA, TMEM127, CLIP2, GRIN3A, PXDC1, NECAB2, PLLP, PCDHB2, FBLN7, PPFIBP1, PRKG1, SHISA7, SPRED3, PLPP4, PTPRN, MMP16, ETS2, TMEM132B, MMP17, FBN2, CMTM4,
OTOS, SEZ6, STOX1, SPON1, CDK5R1, NELL2, MEST, RELL1, LAMA4, LRP11, CHST15, BSCL2, KIAA1549, GRIA4, NCALD, PRKCQ, SEMA5A, PDZRN4, CPLX1, EPN2, C14orf132, TSHZ2, ABHD2, ACOT12, IGF2,
GALNT2, CACNG5, NLGN2, TP53BP1, TNRC18, STIM2, ANKS1B, RAPGEF2, TMEM255B, PLPPR5, SERINC5

Study: GSE210580
Link: https://rummageo.com/term-search?q=GSE210580
